CPC004 HCC515 24H-l 161982-10.0
Homo sapiens, Enrichr library LINCS L1000 Chem Pert

Set type: genes differentially expressed after treatment with a drug or compound
Resource: https://clue.io/

Up-regulated or higher (84):
ACAA2 ADCY9 ADRA1A AGO2 APMAP ARFIP1 BAZ2A BTBD2 BTF3P11 CCDC91 CLSTN3 CNOT3 CSF2RA CXCR4 CYP1A2 CYTH1 DNAJA2 DTNB DYNC1LI2 EDA2R ESR1 FAM234B FKBP1A GNL3L GTF2H2B
GULP1 HAUS5 HNF4A HYAL4 IGSF3 IL16 INTS9 ITCH ITGA5 ITGA6 ITGA8 KLF3-AS1 KRT5 LAMB4 LEPR LIMCH1 LIMK2 LOC100499177 MAPKBP1 MAU2 MTMR1 NCK2 NPBWR2 NPEPL1 NQO2
NUDT7 OPRM1 OR10J1 PHC1 PKLR PLSCR2 PLXNA1 PNLIPRP2 PPIL2 PPP1CA PPP1R14B PSORS1C2 RAP1GAP REEP4 RFPL2 RFX1 RGS5 RPA1 RPL18 RREB1 SERPINB13 SLC26A1 SLC3A2 SMNDC1 SOX11
TBC1D1 TCF12 TMT1A TRIM13 WASHC3 WIPF2 WNT7A WSB2 YME1L1

Down-regulated or lower (86):
- ABHD5 (abhydrolase domain containing 5, lysophosphatidic acid acyltransferase)
- ACRV1 (acrosomal vesicle protein 1)
- ADAM23 (ADAM metallopeptidase domain 23)
- ADCK2 (aarF domain containing kinase 2)
- ADCY2 (adenylate cyclase 2)
- ADK (adenosine kinase)
- AKTIP (AKT interacting protein)
- ANKRD2 (ankyrin repeat domain 2)
- ANO2 (anoctamin 2)
- AP1M2 (adaptor related protein complex 1 subunit mu 2)
- ARHGAP25 (Rho GTPase activating protein 25)
- ARHGAP35 (Rho GTPase activating protein 35)
- ARL3 (ARF like GTPase 3)
- ARRB2 (arrestin beta 2)
- ART3 (ADP-ribosyltransferase 3 (inactive))
- ATP2C1 (ATPase secretory pathway Ca2+ transporting 1)
- ATP4B (ATPase H+/K+ transporting subunit beta)
- ATP6V0E2 (ATPase H+ transporting V0 subunit e2)
- ATRX (ATRX chromatin remodeler)
- B3GALT1 (beta-1,3-galactosyltransferase 1)
- BABAM2 (BRISC and BRCA1 A complex member 2)
- BCR (BCR activator of RhoGEF and GTPase)
- CALY (calcyon neuron specific vesicular protein)
- CD36 (CD36 molecule (CD36 blood group))
- CD6 (CD6 molecule)
- CDH17 (cadherin 17)
- CHPF2 (chondroitin polymerizing factor 2)
- CIB2 (calcium and integrin binding family member 2)
- CLEC4M (C-type lectin domain family 4 member M)
- CMAS (cytidine monophosphate N-acetylneuraminic acid synthetase)
- COL10A1 (collagen type X alpha 1 chain)
- COL11A1 (collagen type XI alpha 1 chain)
- COL8A1 (collagen type VIII alpha 1 chain)
- CPNE6 (copine 6)
- CREB1 (cAMP responsive element binding protein 1)
- CYB5B (cytochrome b5 type B)
- DEPDC5 (DEP domain containing 5, GATOR1 subcomplex subunit)
- DHRS2 (dehydrogenase/reductase 2)
- DPYD (dihydropyrimidine dehydrogenase)
- DRAM1 (DNA damage regulated autophagy modulator 1)
- DSCR4 (Down syndrome critical region 4)
- DTX2 (deltex E3 ubiquitin ligase 2)
- EPB41L1 (erythrocyte membrane protein band 4.1 like 1)
- ERLIN1 (ER lipid raft associated 1)
- EVX1 (even-skipped homeobox 1)
- FAM149B1 (family with sequence similarity 149 member B1)
- FBRS (fibrosin)
- FOXG1 (forkhead box G1)
- FTSJ1 (FtsJ RNA 2'-O-methyltransferase 1)
- GM2A (ganglioside GM2 activator)
- GPR161 (G protein-coupled receptor 161)
- GYG2 (glycogenin 2)
- HCG4 (HLA complex group 4)
- HES1 (hes family bHLH transcription factor 1)
- HFE (homeostatic iron regulator)
- HHEX (hematopoietically expressed homeobox)
- JAG1 (jagged canonical Notch ligand 1)
- KCNAB1 (potassium voltage-gated channel subfamily A regulatory beta subunit 1)
- LMAN1 (lectin, mannose binding 1)
- LYRM1 (LYR motif containing 1)
- NALF2 (NALCN channel auxiliary factor 2)
- NFX1 (nuclear transcription factor, X-box binding 1)
- NOSIP (nitric oxide synthase interacting protein)
- NR3C1 (nuclear receptor subfamily 3 group C member 1)
- OXCT1 (3-oxoacid CoA-transferase 1)
- PIGB (phosphatidylinositol glycan anchor biosynthesis class B)
- PPWD1 (peptidylprolyl isomerase domain and WD repeat containing 1)
- PRB1 (proline rich protein BstNI subfamily 1)
- PRR5 (proline rich 5)
- PSMA7 (proteasome 20S subunit alpha 7)
- PSMC6 (proteasome 26S subunit, ATPase 6)
- PTGS1 (prostaglandin-endoperoxide synthase 1)
- PTPRF (protein tyrosine phosphatase receptor type F)
- PUM2 (pumilio RNA binding family member 2)
- PVRIG (PVR related immunoglobulin domain containing)
- RAD9A (RAD9 checkpoint clamp component A)
- SATB1 (SATB homeobox 1)
- SLC37A4 (solute carrier family 37 member 4)
- SNHG20 (small nucleolar RNA host gene 20)
- TCERG1 (transcription elongation regulator 1)
- TFAP2A (transcription factor AP-2 alpha)
- TOR1A (torsin family 1 member A)
- ULK2 (unc-51 like autophagy activating kinase 2)
- ZNF862 (zinc finger protein 862)
- ZNF91 (zinc finger protein 91)
- ZSCAN12 (zinc finger and SCAN domain containing 12)
